LIVF001-013
Homo sapiens, Enrichr library LINCS L1000 Chem Pert Consensus Sigs

Set type: genes differentially expressed after treatment with a drug or compound
Resource: https://maayanlab.cloud/sigcom-lincs/#/Download

Up-regulated or higher (247):
ABAT, ABHD4, ACAA1, ACSF2, ADH1B, AGR2, AGTR1, AKR1B10, AKR1C1, AKR1C2, AKR1C3, ALAD, ALDH1A1, ALDOB, ALOX5, ANG, ANPEP, AOX1, APOB, APOE, ARHGEF6, ATP6V0D1, BAALC, BEX4, BHMT2,
BTBD3, BTN3A2, C1QA, C1RL, C4BPB, C5, CADPS2, CASP3, CASP7, CCL13, CCL8, CD14, CD163, CD200, CD46, CDC42, CDO1, CEACAM1, CES2, CFB, CFH, CHGB, CHPT1, CHST15, CKAP4,
CLCA4, CNOT8, COCH, COL2A1, CP, CPB1, CRISP3, CSGALNACT1, CYP1A1, CYP21A2, CYP2C9, CYP3A5, CYP4B1, CYP4F3, DCN, DERA, DES, DKK3, DMD, DNAJB2, DNAJC12, DSC2, DSTN, ECI2, EDNRB,
EFNA1, EIF1AY, ELOVL2, ESRP1, EXT1, F5, FABP1, FBXL5, FCER1G, FGA, FGB, FGD6, FGFR3, FGG, FHL1, FLNA, FN1, FXYD5, G0S2, GABARAPL1, GALC, GJA1, GLUL, GLYR1, GNAI1,
GNPTAB, GPM6B, GPX3, GRB14, GREM1, GRIA2, HDGFL3, HDHD3, HLA-C, HLA-E, HLA-F, HMGCL, HP, HSPB8, HTATIP2, IL13RA2, IL17RB, IL1RN, INSM1, ISOC1, ITGA5, ITGAM, JAG1, KANK1, KCND3,
KDELR3, KDM5D, KIF16B, LAMA3, LAMA4, LBP, LCP1, LEPR, LOX, LPAR6, MAF, MAPKAPK2, MARCO, MCAM, MEF2C, METTL9, MGP, MKKS, MMP1, MMP12, MT1M, MTERF3, MX1, MYD88, NAAA,
NAT1, NCK1, NCOA3, NDRG1, NHERF1, NLK, NME4, NOX4, NQO2, NSFL1C, NUPR1, NUSAP1, ORAI3, PABPC3, PALMD, PANK2, PAPSS2, PARP12, PBLD, PCLAF, PCNA, PDIA3, PDZK1, PGD, PIK3R1,
PITX1, PLA2G2A, PLOD2, PLXNC1, PRKAR2B, PSMB8, PSMB9, PYCARD, PYGL, QPRT, RAMP1, RARRES1, RBKS, RBP4, REG1A, RELN, RGN, RNF128, ROGDI, RPS4Y1, RSRP1, S100A10, S100A14, SDC2, SEMA6A,
SERPINA3, SERPINA5, SERPINB6, SESN1, SLC27A3, SLC44A4, SLC7A7, SOCS2, SORBS1, SORBS2, SPINK1, SPP1, ST6GALNAC5, STAB1, STK38, STOM, SULF1, SULT1A1, SULT1A2, SULT2A1, SUSD4, TBX3, TCN1, TDO2, TFF1,
TGFB1I1, TGFBI, TGM2, TIAM1, TM4SF1, TMED9, TNFRSF21, TNFSF10, TPD52L1, TPD52L2, TPM1, TPM4, TRAPPC3, TREM1, TRIM22, TYMS, UGCG, UGT2B15, VTN, WFDC2, YME1L1, ZMYND8

Down-regulated or lower (245):
ABHD6 ACOT7 ADCY3 ADGRG2 ADI1 ADM AKR7A2 ALCAM ALDH1A2 ANKRD10 ANO1 ASNS ASRGL1 ATF3 ATP1A1 ATP2B1 AUTS2 BCL2L1 BMP4 BOP1 BUB1 CA2 CAPG CD44 CD79A
CD8A CD9 CDC20 CDC25B CDC6 CDH11 CDK1 CDKN3 CEBPB CENPE CEP55 CHN2 CHRNA1 CIT CLEC11A CLGN COL14A1 COL1A2 COL6A3 COL9A3 COX17 COX7B CSRP2 CST1 CX3CR1
CXCL14 CYB5A CYCS DBI DCP1A DDIT3 DDX21 DEFB1 DEPDC1 DHRS2 DKK2 DKK4 DLGAP5 DLK1 DUSP2 DUSP6 ECHDC1 ECT2 EIF4EBP1 EIF5A EML4 EMX2 EPHA4 ERBB2 ETS2
ETV1 F3 FABP5 FASN FGF14 FXYD2 GAL GALNT10 GDF15 GEM GGCT GLA GNL3 GPHN GSTP1 GTSE1 GZMH HAT1 HEATR1 HERPUD1 HMG20B HMGA2 HOMER1 HSPH1 ID3
ID4 IMPDH2 IRS2 ITGA6 ITGB1BP1 ITGB4 ITM2C JAM3 KLRC3 KLRK1 KRT23 LDHB LGALS1 LMNB2 LOXL2 LPCAT1 LRP8 LRRC17 LSM5 LSM7 LYPLA1 LYZ MAD2L1 MAGEA3 MAPKAPK3
MBP MFHAS1 MFSD12 MIS18A MLLT11 MPHOSPH6 MRPL15 MRPS30 MS4A1 MTHFD2 MYBL1 MYBPC2 MYC NAV3 NDUFA3 NDUFA6 NDUFAF4 NDUFS6 NEFH NEK2 NFKB1 NME1 NOC3L NTRK2 ODC1
OLA1 OLFML2A P2RX5 P4HTM PAICS PDSS1 PEG3 PFDN2 PHLDA1 PIN1 PITPNC1 PLEKHJ1 PLXNA1 POLD2 PPIF PRKCQ PRMT3 PSAT1 PTGER3 PUM3 RAB4A RAD51C RAPGEF5 RCN1 RGS16
RNASEH1 ROCK2 RPIA RPL39L RRAS2 RRP12 RUNX3 RYBP SATB2 SCGB1D2 SCGB2A2 SCML1 SDCBP SEC62 SFRP4 SGCB SGPP1 SHQ1 SIGLEC15 SINHCAF SLC16A1 SLC20A1 SLC38A1 SLC39A8 SLC3A2
SLC5A6 SLC6A8 SLC7A1 SLC7A11 SLC7A5 SLIRP SMC6 SPC25 SPRED2 SPRY1 SPRY2 SPRY4 SRD5A1 SRM STC2 STEAP1 STK39 SYNGR2 TANK TAX1BP1 TCEA1 TCERG1 TCF7L2 TEX10 THOP1
THY1 TIMM13 TIPIN TK1 TMEM158 TOX TPD52 TRHDE TRIP13 TSPAN5 TTK UBE2E3 UBE2S UQCR11 VRK1 WDR3 WT1 WWC1 ZBTB10 ZC3H15
